Organism: Homo sapiens
Source: Enrichr library Sciplex Drug Perturbation Signatures 2025
Set type: genes differentially expressed after treatment with a drug or compound
Resource: https://jaspar.elixir.no/

Up-regulated or higher (500):
S100A11, DIP2C, GPD2, PLEKHA6, TRIM37, EEFSEC, SGMS1, BCAS1, PIGF, MBTPS1, GREB1, MYO9A, BCKDHB, MIPOL1, CYB561, CD2AP, RERE, GNGT1, ABCF1, SH3BGRL, IRAK1, SRGAP2B, FAF2, KLHL28, FNBP1,
RACK1, RPL13A, GLRX3, RAD51B, NBAS, ATP1A4, OS9, UBL4A, RPLP1, MPHOSPH9, TUT7, RPL23A, ADI1, CPA6, KAT6B, SHANK2, VAV2, OPA3, SULF2, XPR1, TAC4, RPS2, CD9, SIPA1L1, THSD4,
CLOCK, SNAP29, NDUFA10, RPS20, OSBPL9, MYOF, YY1, DPYD, HECW2, BARD1, BICRAL, FARP1, TPI1, RPL27A, NRCAM, PFKFB3, CHRNA5, CORO1B, RPL37A, SUPT3H, PLBD2, CDKN1B, PPP2R2A, TPST1, ELP4,
LATS1, RPLP0, FZR1, SERPINA3, PBRM1, HSPA5, ACD, PREX1, RPS4X, MAP4K3, PLOD2, ARSD, ABCC5, ACAP2, CDSN, COMMD1, MDN1, SRRM2, MTMR4, VMP1, CCNY, SCAF11, HMGN1, NSD2, NOL10,
LARP1, MED13L, GATA3, HEATR6, RPS27A, TNIP1, SEC63, METTL2A, NUCKS1, DDB2, NCKAP5, CROT, RPS14, ZFC3H1, MICU2, PI4KA, G3BP1, APP, ABCA5, PLXDC2, TFF1, PXDN, KHDC4, MEIS2, CCDC170,
QRICH1, AHNAK, JAK1, CMC2, UQCRH, ANKRD17, CD151, MYO1D, BCL7C, PRKCSH, SENP5, RPL14, APPL2, HERC1, ABCA12, ANXA4, RPL18, H1-10, BRD4, MAN2A1, CCDC6, COL5A1, RBM47, H2BC5, PHACTR4,
SLC22A23, MON2, ELF3, FNBP4, RPS3, SLC10A3, PUM1, AMBRA1, RPL27, CA4, EEF2, DSCAM, ANK3, RPS19, TRPM7, NCAM2, EMSY, SPATS2, NSMCE1, STRN, MYCBP2, SEMA3C, ERV3-1, RPL12, RPRD1B,
IPO4, SLC25A5, PARK7, KCNK1, SPTLC2, GSK3B, TAPBP, ERCC1, SERINC5, STARD13, TANC2, ARRDC1, BSG, CLDN4, ASTN2, PAWR, ELOVL1, PFN1, UST, RPS28, ADCY9, NOS1AP, GGA1, BICD1, IGSF1,
CORO1C, NVL, COP1, RAB3GAP2, SLMAP, ATP1B1, PLEKHM2, IQGAP1, PLD3, MLPH, RAD9A, PRKRIP1, PTTG1IP, RDX, ZNF195, COL4A5, SLC35E2B, PRLR, CNNM2, SCUBE2, LAMP2, CCSER1, ARID2, FUCA2, CTSA,
PROC, FDPS, CREB1, SPTAN1, GIGYF2, DYNC1H1, WDR26, DNMBP, FOXJ3, RPL15, GAPDH, ZBTB4, PTPRA, TMEM131L, COX7A2, ROCK1, SLC25A13, DIP2A, PDZRN3, RPS23, ASCC3, BNIP3L, TMPRSS4, SMG1, DHTKD1,
PGCKA1, ATP9A, NME3, GEN1, ARID4A, CDC14A, PPM1A, BCL2L1, PHTF2, RABEPK, SERF2, KNL1, SYTL2, EEIG1, PABPC1, HUWE1, BANP, XBP1, RPS18, IGF1R, UBE2G2, MB21D2, PTGES3, URGCP, ATP5MC2,
CDK13, KPNA6, ZER1, GIPC1, RC3H2, SPPL2A, RPL37, PCYOX1, S100A10, MPPED2, EPCAM, EPS15L1, HDAC8, MAPK6, CENPF, GALNT11, RPS11, TMTC2, INPP4B, CHD8, MTREX, EEF1D, ZMYND8, CALCR, GULP1,
PCED1B, PATJ, RERG, BUB3, PIGU, BPTF, CELSR1, GPC6, HMMR, RALGAPA1, PTPRE, RCAN2, RBM39, NEBL, RPS29, GPR137, BRCA2, SKA2, ACSS3, FLNB, RPL28, CD63, ANLN, KANSL1, MACROD2,
NCOR1, ERC1, SLC35B1, UCP2, THOC2, MRTFB, AGR2, DIP2B, HSPH1, OGA, POLG2, ELP2, UBXN4, SHROOM2, NSMCE2, ARTN, ZNF782, RCE1, TUBB4B, SGCG, CHD4, ARHGAP21, GAK, NRP1, TUBD1,
ALG3, STARD10, MRPL13, PPP1CC, UBA5, SQLE, ZBTB7A, ICE1, SUCLG1, NEMF, GDI2, SMARCA4, NPAS3, MAPK3, PTPRF, MEIS1, ERBB3, TUBA1B, TSPAN15, MAGT1, RSL24D1, TIAM2, TBCE, ESRP1, TRIP12,
SCLT1, SLC35H1, HELZ, GNS, ANAPC11, GBE1, NDUFS5, NBEAL1, ATP2B1, TTC17, NAA15, ATP2A3, SPTBN1, PAPSS2, XPNPEP3, METTL6, CTSD, WDR73, WDR70, CTNND2, ATP6AP1, TNRC6C, ARL15, GALNS, LGALS3,
PRRC2C, SETD2, SLC39A11, CLIP1, CREBBP, SPAG9, DEPTOR, RPS5, CCNT1, THRB, VPS26C, SPTSSB, PRPF40A, NMT1, PTPRG, DHCR24, UBE2N, NAB2, RTN3, FLOT2, ABHD17B, PPP1R21, KDM3B, UBE2E1, TMEM135,
WWC3, LMX1B, DYM, EXOC4, EIF3B, CEMIP2, ABHD2, EEF1A2, KIF21A, MGLL, COX5B, ZZEF1, UBR5, ATP2C1, RPN2, RETREG3, PIK3CA, SMYD3, MAPKAP1, SLC37A1, RPL7A, FAU, SEPTIN11, EFR3B, VAV3,
RB1, DCTN1, RPSA, MIB1, SREBF2, FUT8, TMED3, RANBP2, TTLL10, IMMP2L, DDTL, TUBA1C, TMEM164, TNRC18, PDIA4, AFF1, MCCC2, ITPR2, UGDH, ZC3HAV1, CADM1, ANO10, SEC24B, RPL38, RPS13,
LARP4B, PSMD1, PTPRK, EEF1A1, S100PBP, CYTH3, DNM1, CFAP44, ARPC2, ADGRG6, WDR20, BCAS3, DPEP2, LATS2, AGAP1, RNF38, SYNJ2BP, KIAA0319L, FOXK1, CUEDC1, NUDCD3, PMEPA1, SHMT2, SPG21, MCTP1

Down-regulated or lower (498):
ITCH, SACK1H, GSE1, IFI6, SF3A3, CRTC3, NCOA5, OSBPL8, PIK3R1, KDM5B, CSPP1, ARMC9, SLC19A1, TIMM50, PPA1, CDYL, CUX1, CEPT1, PLK2, SECISBP2L, HSP90AA1, ZBTB35, CCT2, ARID1B, REST,
SMURF2, MEF2A, AFDN, CBFA2T3, PPM1D, LRCH1, MAP3K20, ZNF292, IGSF3, MNAT1, KDM2A, TNRC6A, RALGDS, ERBB4, RANBP17, NRG3, TOMM40, BZW2, MORC2, ARHGEF12, SEC61A1, BRIP1, DEGS2, RMND5B, MAP3K9,
ADAM10, PAFAH1B1, CACNA1D, UBL3, BAZ1A, BFAR, RPAP2, ITGAV, LAPTM4A, AHCTF1, ANKRD11, PTPRJ, TULP4, MMS22L, SMARCC1, MYO6, DDX42, WBP11, IVD, SATB2, CCDC57, PTMS, ASH1L, CERS4, HNRNPU,
MECP2, TTC19, TMPO, NT5C2, SUMF1, CERS6, CEP95, NSD1, PI4KB, ARID5B, VAPB, ZHX2, SHISA9, RASAL2, REV3L, N4BP1, PBX3, NNT, LRBA, RNF213, DSTN, PSME1, CRK, GPATCH2, PPFIA1,
PGAP6, GCFC2, SUPT16H, GLO1, PARD6B, STK24, ETF1, TPM4, DFFA, SDK1, CSNK1D, CNKSR3, OSBPL10, ZFAND6, SETD3, TMEM245, ECHS1, EMP2, TRAPPC12, ATRNL1, LGALS3BP, RPS21, RAD21, THBS1, VKORC1L1,
RFX7, KAT6A, MRTFA, TATDN1, GFRA1, PITPNB, ZNRF3, NAA25, PHIP, PDXDC1, UVRAG, ACACA, AK1, TET1, SYNRG, AKAP13, MYH14, RBM6, ESYT2, NCKAP1, RRBP1, PHACTR2, KDELR1, RPRD2, STRN3,
BOD1L1, CSDE1, USF3, MARVELD2, ATXN1, CLDN3, PPP1R15B, TPD52L1, DDOST, TRAP1, ZNHIT1, CHAF1A, PACS1, IFITM3, EIF2AK2, PRPSAP1, FMN1, DHX9, ENSA, PTP4A1, PSMA5, CHCHD3, SMC4, MARVELD3, EFR3A,
UBE2B, SKIL, PSPC1, TPX2, NR2F2, CDK17, YWHAB, GDNF, SPATA13, KPNA1, ZNF652, CDC42BPB, ISG15, COG4, EZH2, RPL8, MPHOSPH8, NFATC3, SLC25A1, RHOBTB3, BMP7, ZNF37A, VPS13B, ACTR2, GOLGA2,
KCNK6, FOXO3, CKAP5, SMAD3, ATXN2, AKAP9, EPHA4, COX8A, CBL, PPP2R3C, GOLGA4, CAPNS1, SLC4A7, KPNB1, HID1, RC3H1, USP33, RBL1, GNAS, CHD9, ARHGAP24, TP53, SEC24A, CHLSN, BRD3,
ZNF721, GAN, TBK1, MDM2, KANSL3, SENP6, ZNF318, ATG7, LRP8, TCF25, RPS6KB1, YWHAZ, LRP1B, VPS53, AP1G1, SNX8, GNB1, NRIP1, CALM1, ZXDC, NPDC1, FHIP1A, XPO4, SNRPD2, BASP1,
MAP4, PLXNA4, SRPK2, ZNF277, CACNG4, PHC3, GRHL2, TBC1D9B, VGLL4, NEDD9, EIF4G2, CEP83, SVIL, DHRS7B, TPD52L2, GNAQ, PTMA, DDAH1, SLC10A7, PRC1, TRIM24, EPN2, ACTG1, PER2, DLG1,
NUP58, MYH9, KDM3A, DDX56, MCM3AP, NFX1, PAN3, TPM1, TUBB, SLC24A3, NUDCD1, WEE1, ITFG1, EIF3H, PNN, ZNF398, ZNF609, PCNT, GOSR1, XPOT, SETD1B, PTPN1, GLYR1, DDX6, UBE2E2,
PDS5B, GTF3C4, HIPK3, ZNF146, EVL, RAB8A, WWOX, TMEM64, PDS5A, DGKH, OAZ1, NAP1L1, ZSWIM5, EXD3, ACAA1, CCNI, SLTM, RANGAP1, SACK1B, ATXN2L, MAP4K5, WAPL, GRB2, UBE3A, BCL2L11,
PAPOLA, TOP2B, SEMA3B, SNRPB, P4HB, RPL5, HSP90AB1, TASP1, SLC25A25, PUS7, PKM, CCDC47, PSMD12, RMND1, FKBP8, COPS3, LMBR1, RAB10, RMDN1, MYBL2, NOTCH3, ZNF217, MXD1, PKP4, ZNF331,
MZT2B, MAML3, NHERF1, LITAF, PPP2R2D, HOOK1, GNB2, KYNU, ATP8A2, PTK2, MKRN1, USP37, DDX17, ABTB2, MIDEAS, UBE2K, HS3ST3A1, SND1, HNRNPUL1, PSMD6, FRYL, POTEF, AHCYL2, PDSS2, NCOA6,
PSMB2, HACD3, USP32, CELF1, KMT2C, TNPO2, DDI2, NSD3, SSR2, LRRFIP2, RNF138, UBE2M, SCYL1, P4HA1, CAPZB, KLF7, KPNA4, PRKAR2A, MIS18BP1, HECTD1, BRWD1, ANKS1A, HSF1, NR6A1, TOMM70,
ELOVL5, IFI27, HDAC1, DDHD1, ASPM, SRBD1, ADAMTS19, ATF7IP, TAF3, CHML, OTUD5, POLR2A, FOXN3, BTF3L4, SFXN5, ZNF791, CMIP, SLC39A6, FOXP1, TBC1D8, BCAS4, MAP3K5, TNKS2, MRPS11, EEF2K,
INO80D, RSF1, ZNF789, SMIM44, SET, TFF3, CCT3, KIF5B, PPM1H, GFOD2, PARP14, ZFHX3, ADAR, ENAH, BDP1, DAPK3, TSEN2, MTA3, DCAF4, MYO5A, IBTK, TLE1, ASPH, PNKD, ADPGK,
PRKDC, TAF15, PBX1, FDFT1, BAZ1B, GCH1, FBXO42, DTNB, CSE1L, IGFBP5, KMT2A, ZCCHC7, FAM120A, PCCA, OSBPL1A, MICAL3, BBX, GNG5, KRT18, CA12, ETFA, APPBP2, PTRH2, SYNE2, TET2,
HSPD1, TECPR2, DSPP, CST3, CSTF3, SBNO1, KIAA1217, ELOF1, SSB, ATAD2, MTHFD1L, SLC7A1, ST8SIA6, DIS3L2, CHD6, PYGB, PKIB, ACTN4, SRSF4, RAB3GAP1, PAIP2, LARGE1, MRPS25

Gene list: MCF7 ENZASTAURIN 10NM 24H
